Organism: Homo sapiens
Source: Harmonizome dataset LINCS L1000 CMAP Signatures of Differentially Expressed Genes for Small Molecules
Set type: small molecule perturbation
Association: gene-small molecule associations by differential expression of gene following small molecule perturbation
Measurement: gene expression by L1000 assay

Increased expression (28):
KLK5, CD74, NXN, VTCN1, TXNIP, LPAR6, CTNND1, PPP1R3C, CD24, GASK1B, CSTA, AZGP1, JCHAIN, IER5, IGL, LCN2, 1060P11.3, TACSTD2, SPRY1, CXCL10, SPARCL1, TNFSF10, KRT5, TCEA2, TUBB2A,
RNASE1, MEIS2, GJA1

Decreased expression (24):
- CXCL5 (C-X-C motif chemokine ligand 5)
- RNMT (RNA guanine-7 methyltransferase)
- TIMM9 (translocase of inner mitochondrial membrane 9)
- CA12 (carbonic anhydrase 12)
- PRKCA (protein kinase C alpha)
- GOLGA8A (golgin A8 family member A)
- ADGRE5 (adhesion G protein-coupled receptor E5)
- DST (dystonin)
- TFF1 (trefoil factor 1)
- DKK1 (dickkopf Wnt signaling pathway inhibitor 1)
- IGFBP4 (insulin like growth factor binding protein 4)
- JADE2 (jade family PHD finger 2)
- SERPINE2 (serpin family E member 2)
- LONP2 (lon peptidase 2, peroxisomal)
- AXL (AXL receptor tyrosine kinase)
- HOXC6 (homeobox C6)
- CXCL8 (C-X-C motif chemokine ligand 8)
- TNC (tenascin C)
- GOLGA8B (golgin A8 family member B)
- PFKP (phosphofructokinase, platelet)
- TIMP4 (TIMP metallopeptidase inhibitor 4)
- ADIRF (adipogenesis regulatory factor)
- CXCL1 (C-X-C motif chemokine ligand 1)
- PPARG (peroxisome proliferator activated receptor gamma)

Set: BRD-K77547509_3-cyclohexyl-6-{4-[3-(trifluoromethyl)phenyl]piperazin-1-yl}pyrimidine-2,4(1H,3H)-dione_PC3_6.0_h_10.0_um
